Organism: Homo sapiens
Source: Harmonizome dataset Tahoe Therapeutics Tahoe 100M Perturbation Atlas
Set type: drug perturbation
Association: gene-drug perturbation associations by differential expression of gene following drug perturbation
Measurement: gene expression by RNA-seq

Increased expression (100):
- VCL (vinculin)
- ZSWIM6 (zinc finger SWIM-type containing 6)
- PTPRD (protein tyrosine phosphatase receptor type D)
- AKAP12 (A-kinase anchoring protein 12)
- PRKCA (protein kinase C alpha)
- TLE4 (TLE family member 4, transcriptional corepressor)
- TIMP3 (TIMP metallopeptidase inhibitor 3)
- LINGO2 (leucine rich repeat and Ig domain containing 2)
- PLAT (plasminogen activator, tissue type)
- VMP1 (vacuole membrane protein 1)
- GBE1 (1,4-alpha-glucan branching enzyme 1)
- ST6GALNAC3 (ST6 N-acetylgalactosaminide alpha-2,6-sialyltransferase 3)
- MCL1 (MCL1 apoptosis regulator, BCL2 family member)
- DPH6 (diphthamine biosynthesis 6)
- IGFBP5 (insulin like growth factor binding protein 5)
- EGR1 (early growth response 1)
- LSAMP (limbic system associated membrane protein)
- AHR (aryl hydrocarbon receptor)
- FN1 (fibronectin 1)
- ROBO2 (roundabout guidance receptor 2)
- SLITRK6 (SLIT and NTRK like family member 6)
- PDLIM5 (PDZ and LIM domain 5)
- NDRG1 (N-myc downstream regulated 1)
- TANC2 (tetratricopeptide repeat, ankyrin repeat and coiled-coil containing 2)
- SLC2A3 (solute carrier family 2 member 3)
- STC1 (stanniocalcin 1)
- FERMT2 (FERM domain containing kindlin 2)
- VEGFA (vascular endothelial growth factor A)
- NFKBIZ (NFKB inhibitor zeta)
- DST (dystonin)
- NREP (neuronal regeneration related protein)
- RPS12 (ribosomal protein S12)
- FHIT (fragile histidine triad diadenosine triphosphatase)
- ADGRB3 (adhesion G protein-coupled receptor B3)
- FLT1 (fms related receptor tyrosine kinase 1)
- CRH (corticotropin releasing hormone)
- ARID5B (AT-rich interaction domain 5B)
- BABAM2 (BRISC and BRCA1 A complex member 2)
- TPM1 (tropomyosin 1)
- ASPH (aspartate beta-hydroxylase)
- ADAMTS1 (ADAM metallopeptidase with thrombospondin type 1 motif 1)
- DIAPH2 (diaphanous related formin 2)
- ATXN1 (ataxin 1)
- KCTD16 (potassium channel tetramerization domain containing 16)
- MYO1E (myosin IE)
- HOMER1 (homer scaffold protein 1)
- FNDC3A (fibronectin type III domain containing 3A)
- INTS6 (integrator complex subunit 6)
- IER3 (immediate early response 3)
- IMMP2L (inner mitochondrial membrane peptidase subunit 2)
- CDH13 (cadherin 13)
- CPED1 (cadherin like and PC-esterase domain containing 1)
- MAPK10 (mitogen-activated protein kinase 10)
- UACA (uveal autoantigen with coiled-coil domains and ankyrin repeats)
- NR4A3 (nuclear receptor subfamily 4 group A member 3)
- AEBP2 (AE binding protein 2)
- TXNIP (thioredoxin interacting protein)
- DACH2 (dachshund family transcription factor 2)
- KCNT2 (potassium sodium-activated channel subfamily T member 2)
- ZNF638 (zinc finger protein 638)
- PALLD (palladin, cytoskeletal associated protein)
- PRKG1 (protein kinase cGMP-dependent 1)
- MRTFA (myocardin related transcription factor A)
- PCDH15 (protocadherin related 15)
- GSE1 (Gse1 coiled-coil protein)
- SNX14 (sorting nexin 14)
- AGAP1 (ArfGAP with GTPase domain, ankyrin repeat and PH domain 1)
- RAD51B (RAD51 paralog B)
- BRD2 (bromodomain containing 2)
- RABGAP1L (RAB GTPase activating protein 1 like)
- LRBA (LPS responsive beige-like anchor protein)
- PEAK1 (pseudopodium enriched atypical kinase 1)
- ANGPTL4 (angiopoietin like 4)
- WWTR1 (WW domain containing transcription regulator 1)
- PLOD2 (procollagen-lysine,2-oxoglutarate 5-dioxygenase 2)
- TAS2R14 (taste 2 receptor member 14)
- STK38L (serine/threonine kinase 38 like)
- KCNIP4 (potassium voltage-gated channel interacting protein 4)
- ERRFI1 (ERBB receptor feedback inhibitor 1)
- UBR5 (ubiquitin protein ligase E3 component n-recognin 5)
- PCF11 (PCF11 cleavage and polyadenylation factor subunit)
- SLC2A13 (solute carrier family 2 member 13)
- SETBP1 (SET binding protein 1)
- NAV1 (neuron navigator 1)
- IGFBP3 (insulin like growth factor binding protein 3)
- FOS (Fos proto-oncogene, AP-1 transcription factor subunit)
- NCOR2 (nuclear receptor corepressor 2)
- PLCB1 (phospholipase C beta 1)
- STARD4 (StAR related lipid transfer domain containing 4)
- GLS2 (glutaminase 2)
- MMP16 (matrix metallopeptidase 16)
- DOCK4 (dedicator of cytokinesis 4)
- UBC (ubiquitin C)
- EGLN3 (egl-9 family hypoxia inducible factor 3)
- RPL37A (ribosomal protein L37a)
- ITGA2 (integrin subunit alpha 2)
- SYTL3 (synaptotagmin like 3)
- GOLGB1 (golgin B1)
- GPRC5A (G protein-coupled receptor class C group 5 member A)
- CXCL8 (C-X-C motif chemokine ligand 8)

Decreased expression (100):
DDX1 IGF2 PTMA TRIO GAPDH COL3A1 VIM PABPC1 FMN1 SYT1 LPIN1 SPAG9 KPNB1 PRRC2C KLHL13 HNRNPU TRIB2 HSPD1 NCAM2 HIF1A AKT3 DDX5 TMSB10 RBM25 ARID4B
NRG1 AOPEP GULP1 ASH1L IFI16 NUCKS1 KMT2C HMGB2 RPL38 BIRC6 WDR45B SP100 RPLP1 LRFN5 HELZ FKBP10 MAP1B PDE3A RPL35A MDM2 EIF1 SMARCC1 NME2 OGA RPL19
EEF2 TMEM123 IARS1 NPEPPS NRP1 NEK7 ZFC3H1 RPS24 ZFAND3 B2M H3-3B CCND1 GNAS EIF4A1 REV3L RPL26 MSI2 RSL1D1 LGR5 ADGRG6 PARP14 TLK2 XRCC5 FTL FOXK2
RBMS3 GOLGA4 QKI ITFG1 TAF1D EIF5B NCOA7 NIPBL EIF3A KMT2E PRKDC RPS6KC1 ZNF804A NCOR1 SMG1 CARD16 USP3 UBE2O SREBF2 CLTC CCDC47 CCNI RBPJ AP3B1 LAMC1

Gene set: Tucidinostat_CHP-212
Tucidinostat perturbation in CHP-212 cell line (Tahoe Therapeutics)
